# BRD-K36796440

Organism: Homo sapiens
Source: Harmonizome dataset LINCS L1000 CMAP Chemical Perturbation Consensus Signatures
Set type: small molecule perturbation
Association: gene-small molecule associations by differential expression of gene following small molecule perturbation
Measurement: gene expression by L1000 assay

Increased expression (220):
ERCC6L, MAPRE1, CHMP3, ERLIN1, ZMYM4, CASC3, GTF3C2, ZNF518A, KRT13, CA14, LRAT, HMGN2, ASB9, SEPTIN11, CD2, BCL11B, COL2A1, MPHOSPH10, ZBTB14, TBC1D1, CCDC88C, TRMT5, GLYR1, CEBPD, SEPHS1,
UTP20, ATP5F1A, SOCS5, IRX5, CHFR, HJURP, HHIPL2, DIDO1, STAG1, ARSB, SOX11, SALL1, KDELR3, SSUH2, KBTBD4, TMEM39B, SLC25A21, GPATCH3, FIRRM, USP21, UBR7, ICE2, CCL17, ALX1, PHF3,
DDX6, TGDS, AGPAT1, NIN, PPP2R5A, CD83, PSRC1, FZD7, FOXN1, ZNF638, SNX6, DHX29, MRPL49, RBM14, GLMN, HNRNPM, GOLGA4, MTARC1, LCK, PGAP3, BBS9, MXRA8, MRPS18C, EXTL2, RNF8,
NCAPH, PLK4, HBZ, WRN, FAF1, CRTAM, SPDL1, INTS12, TAT, DDHD2, TAF5, BDH2, PMF1, BEX3, RAB13, RPP30, PUS7L, ELN, SRF, BAG4, KIF4A, ARHGAP11A, POLB, STX2, FSTL4,
KAZALD1, ZNF142, NDN, H2BC3, TBCC, SRRM1, PPP1R8, ACTA1, GCNT2, DBF4, CHUK, H2BC14, PCDHB3, DHX15, SHQ1, DNA2, MCM9, C1orf54, NUP160, SAGE1, MLX, ACKR5, HCRT, GZMK, PHACTR2,
GBP1, KRTAP4-7, EIF4B, NMT1, MAPK6, ENO3, PLAA, UBE2D3, RASSF8, AFG2B, DARS2, POLD3, RAB1B, MTPAP, KIF11, DNAJC9, TAS2R10, RBFOX2, HMG20A, GIGYF2, TIAL1, CRTAP, EDDM3A, ANP32A, MANEA,
IGSF6, ZNF84, DENND5A, MTRF1L, MSL1, HAUS3, GFOD3P, TATDN2, PPP4R2, PPP4R3B, DPF2, CYP3A43, DCLRE1A, MBNL3, GPN1, HSP90B2P, PANK4, UBE2Z, NELL2, CDCA8, RIT1, DUSP13B, DCC, PTTG3P, DDX1,
IL17A, PDS5A, NAP1L2, PIGK, FBXO5, IGHMBP2, HGSNAT, ELOA, PCCB, XCL1, CENPE, ZNF175, LY6G6D, HDAC2, RAF1, MAP3K7, CYTL1, MRPL44, KCMF1, PRMT8, SEPTIN2, SART3, ALMS1, DUOX2, ATRAID,
HMGN3, H2BC17, CD3D, BICRAL, SSB, ELF2, BPI, CCL4, JADE1, POU4F2, GOT2, LTB, SPANXD, PPWD1, PRDM16, UBL3, ANKRD55, FBXW4, TMPRSS15, DCPS

Decreased expression (208):
FCHO1 ADAM17 CYP17A1 NUP210 NPIPB3 ALPK1 KLK8 AMIGO2 TMEM40 DENND3 SLITRK2 KLHL28 FBXW12 IGSF9B DIP2A HOXD1 SYBU CACNB4 PADI3 RAPGEF3 ZNF160 TNFSF14 RUFY2 ZNF721 MEG3
HTR1E CES3 TST INHBB PDZD2 MEGF8 PRND PTK2B ZNF224 PPARD BAZ2A KLF4 CTTN RGCC SEMA3C ZNF665 UBQLN4 HAUS2 ZNF611 INPP5D CYP11B2 DAPP1 POLR1B SGCE FAM30A
ZNF205 CRYBB2P1 PLAT TNK2 KCNJ5 SERGEF PRNP CDH22 ZNF506 LAMP5 ATP8B1 SPINT1 CAMK1D MKNK2 GPR157 KCTD17 SCN3B UPP1 BAMBI PLLP MFSD11 ENTPD6 PARD6A CELF3 ETV6
GUSBP3 GTF2H3 LIMK2 ITGB4 ADGRG1 EGFR ATP2B2 PRR11 TEX264 TASL ADGRF1 UBE2H ZBTB44 JPT1 CCNJL IL20RA ADAP1 NR2E1 SLC6A11 SLC34A2 CAPN5 KLK10 TAOK3 CHSY1 SOS1
MEGF6 NOD2 PWWP3A TRPV6 CC2D1A L1CAM MPST TBX4 ZNF654 ANXA9 KCNA1 DTX4 ZNF701 TNFRSF8 DPEP3 SPATA2L ZNF562 CAB39L INHBC TTPAL CDHR5 PTK6 CCZ1B ZNF44 SHC3
FRMD4A SLC6A4 LSP1 ADH1B CYP11A1 PMAIP1 PROCR MMP15 AKAP17A SH3GLB2 FCRL2 CBLC PLAAT3 CD55 ALOXE3 CYP26B1 SPN TAOK1 NBR2 RAB8B EPS8L3 GFM1 LAMTOR2 POM121 ARHGDIG
ADAM19 BBC3 MFSD6 P2RX5 KLK6 CAV2 TNFSF8 PPP6R1 SMARCD2 SYK WBP4 RASSF7 SERPINA5 DDA1 SH3BP5 KRT8 KDM4B ADORA2B EXD3 FOXP3 SLC38A1 IFT57 HOXC6 PHLDA2 SLC16A3
RAB40B KCNK10 ZMYND8 SAP30L-AS1 SIGMAR1 PRMT2IP PYGB PAFAH1B3 TCP11 BLK IFNAR2 EGLN3 ZNF432 CNPY4 KLK7 FOSL2 FADS3 NOP14-AS1 PGF ERN2 IGLL1 CTNNB1 TUFT1 MASP1 PDGFA
CHODL SHARPIN RAB14 TSC22D3 ST8SIA4 HABP4 CASP2 RADX
